# Genes Down-Regulated In HD Vs Control iPSCs After 60 D Of Differentiation GSE109534

Organism: Mus musculus
Source: Enrichr library HDSigDB Mouse 2021
Set type: gene signatures collected for Huntington's disease research
Resource: https://www.hdinhd.org/

Genes (244):
St8sia4, Tfpi2, Rph3a, Serpine1, Lgi2, Acer3, Nkd1, Corin, Luzp2, Dop1b, Zfhx2, Frzb, Sertm1, Mmrn1, Dnai3, Nova1, Dipk2a, Tenm2, Tacr1, Xkr4, Sohlh2, Prkacb, Dkk2, Fsip2, Cav2,
Prlhr, Negr1, Irs4, Iqsec3, Unc5d, Thsd7b, Col25a1, Lancl3, Serpinf2, Ednrb, Steap3, Pcdha1, Ntn1, Kcnc2, Dgkg, Arhgap24, Emb, Mxra8, Foxp2, Brs3, Slc7a2, Scn9a, Ctso, Igfbp7, Nalcn,
Parp14, Nfic, Cd36, Spon1, Papss2, Acta2, Cdh6, Itga1, Rbms1, Rasgrf2, Lrp2, Wfdc1, Myof, Mcf2, Fkrp, Tff3, Micall1, Mims2, Itih5, Nkx6-1, Gask1b, Vxn, Tle2, Cd109, Atp8a2,
Trpc5, Pcsk2, Nkain2, Lif, Slit2, Smoc2, Gad1, Ccnd1, Rab3d, Pi15, Vgll3, Il13ra1, Fst, Foxd4, Calb1, Mcf2l, Col14a1, Nacc2, Adarb2, Rrm2b, Nxph1, St18, Phactr2, Zmat3, Enpp2,
Gsx1, Pde4d, Slco5a1, Nkx6-2, Parp9, Ap1s3, Fzd5, Hhip, Slc22a15, Ptchd4, Cflar, Pcdha8, Nkx2-1, Foxa1, Sema3c, Dram1, Tmem65, Dusp6, Itpripl2, Pcdh20, Myl9, Sh3d19, Emp1, Amigo2, Lgr5,
Scn2a, Arhgap18, Galnt10, Olfml2a, Kcnip4, Scn1a, Cyp1b1, Insyn2a, Rbms3, Sv2c, Drd2, Col12a1, Fgf14, Dcc, Col23a1, Sulf1, C2cd2, Ppp1r1c, Pla2r1, Skida1, Ogfrl1, F3, Kdr, Inpp5d, Dtx3l,
Eef2kmt, Chst9, Tshz3, Hs6st3, A2m, Iapp, Tmod2, Sim2, Sp5, Cacng8, F5, Kif26b, Plagl1, Myom1, Gpc3, Frem2, Entpd3, Adamts12, Pcdha3, Limk1, Serpinb9h, Fzd8, Cdh1, Tigar, Piezo2,
Pamr1, Dchs2, Ptger3, Pcdhb22, Aknad1, Sytl5, Dsp, Parp8, Nipal2, Aff2, Tln2, Hgsnat, St6galnac3, Atp9a, Ildr2, Scube3, Inka2, Lhx4, Plekhg2, Pou3f1, Adam12, Calcrl, Samd5, Thbs1, Dach2,
Wnt8b, Epha2, Adamts5, Ttc6, Fut1, Tfpi, Pappa, Pcdh19, Igfbp3, Pcdha7, Slc16a12, Shh, Zic3, Pcdha6, Kcnma1, Ppl, Fas, Mast4, Pkib, Tex9, Alcam, Srgap3, Fli1, Ank3, Cd70,
Sox14, Ttll9, Pcdha2, Ets1, Slc24a1, Klhl13, Pcdh15, Pon2, Adamts16, Asic4, Lhx6, Ccdc92, Fosl1, Pik3r1, Stim1, Pigz, Ccdc85a, Gabrb2, Irak1

Study: GSE109534
